Organism: Homo sapiens
Source: Harmonizome dataset NIBR DRUG-seq U2OS MoA Box Gene Expression Profiles
Set type: drug perturbation
Association: gene-drug perturbation associations by differential expression of gene following drug perturbation
Measurement: gene expression by RNA-seq

Increased expression (1):
TMEM258

Gene set: AE-85-KE62_0.01uM
Dose=0.01uM, Belinostat, Apoptosis Inducers;HDACs;Histone Deacetylase 2 (HDAC2) Inhibitors;Histone Deacetylase 1 (HDAC1) Inhibitors;Angiogenesis Inhibitors targeting HDAC1, HDAC2, HDAC9, HDAC5, HDAC7, HDAC8, HDAC11, HDAC10 (Novartis, 6918638)
Link: https://pubchem.ncbi.nlm.nih.gov/compound/6918638
